Organism: Mus musculus
Source: Enrichr library HDSigDB Mouse 2021
Set type: gene signatures collected for Huntington's disease research
Resource: https://www.hdinhd.org/

Genes (35):
- Aldh8a1 (aldehyde dehydrogenase 8 family, member A1)
- Btc (betacellulin, epidermal growth factor family member)
- Bub1b (BUB1B, mitotic checkpoint serine/threonine kinase)
- Cckbr (cholecystokinin B receptor)
- Cnnm2 (cyclin M2)
- Ctsz (cathepsin Z)
- Dcaf4 (DDB1 and CUL4 associated factor 4)
- Dera (deoxyribose-phosphate aldolase)
- Elovl2 (ELOVL fatty acid elongase 2)
- Entpd4 (ectonucleoside triphosphate diphosphohydrolase 4)
- Erap1 (endoplasmic reticulum aminopeptidase 1)
- Faap20 (Fanconi anemia core complex associated protein 20)
- Fabp7 (fatty acid binding protein 7, brain)
- Flad1 (flavin adenine dinucleotide synthetase 1)
- Gnb3 (guanine nucleotide binding protein (G protein), beta 3)
- Gp2 (glycoprotein 2 zymogen granule membrane)
- Grwd1 (glutamate-rich WD repeat containing 1)
- Hmgn5 (high-mobility group nucleosome binding domain 5)
- Ints14 (integrator complex subunit 14)
- Lenep (lens epithelial protein)
- Limd1 (LIM domains containing 1)
- Mbd4 (methyl-CpG binding domain protein 4)
- Mbp (myelin basic protein)
- Nfya (nuclear transcription factor-Y alpha)
- Pde8a (phosphodiesterase 8A)
- Pigo (phosphatidylinositol glycan anchor biosynthesis, class O)
- Pigp (phosphatidylinositol glycan anchor biosynthesis, class P)
- Pter (phosphotriesterase related)
- Riok1 (RIO kinase 1)
- Rsad2 (radical S-adenosyl methionine domain containing 2)
- Slk (STE20-like kinase)
- Thumpd1 (THUMP domain containing 1)
- Tm7sf3 (transmembrane 7 superfamily member 3)
- Tor2a (torsin family 2, member A)
- Yif1a (Yip1 interacting factor homolog A (S. cerevisiae))

Gene set: Genes Up-Regulated In Expression In Retina Of 3 Wk R7E Spinocerebellar Ataxia 7 Mice GSE3634
Study: GSE3634
